Gene list: PARK2 KD human GSE50864 sample 1799
Species: Homo sapiens
Database: Enrichr library Gene Perturbations from GEO
Study: GSE50864
Set type: genes differentially expressed after knockdown, knockout, mutation or overexpression of the named gene
Resource: http://www.ncbi.nlm.nih.gov/geo/

Up-regulated or higher (334):
REEP1, GSTM3, BICC1, THBS2, CYRIA, GOLGA3, NDRG4, NAP1L3, PRPH2, DNM1, SYNPO, ERCC2, TRIM16, TIMP3, PPARG, P3H4, AR, SLC2A5, LAMB2, LPAR4, MARCKSL1, ZMYM5, ADGRL1, RCAN2, FUCA1,
PRKY, IDH1, ARID4A, NEAT1, B3GNT1, USP13, SNORA21, CAND2, BRINP1, DAAM2, BGLAP, GNPTAB, TRDMT1, SHROOM2, HLA-DMB, CLMN, FAM114A1, RTN1, RASSF8, ENPP2, SDC1, HSPA2, GAS1, GCAT, SPEG,
CEBPD, NEO1, COL16A1, LMAN1, CCNT1, SCG2, OLFML2A, CLIP3, STAU2, POLR3G, VCAM1, ANAPC15, NHERF1, PRKAB2, IMPA2, PSG7, BDH1, MEIS1, SAA2, NSF, TTC3, RASA4, SNHG14, EHBP1, DDR1,
TFAM, TRIL, TMSB15A, SORT1, SREBF1, MID1, MATN3, FADS2, OLFML2B, PBX1, ACP5, CDKN1C, COL3A1, CDH11, CDC20, CCN5, COL5A1, PTGFR, DUT, FZD2, ID3, STAC, TRIB2, HLF, BMP10,
SF3B1, STON1, SP4, RHOQ, KCNJ2, CHD3, NMU, SEPHS1, DNAAF11, SLC26A2, SETMAR, CPVL, EPM2AIP1, DHCR24, STC1, ST18, PLPP3, COQ7, LIMCH1, USO1, PGAP1, ADORA2B, LSR, CSF1R, LYPD1,
LAMB3, PCYOX1, ZIC1, VAT1, GRB14, EIF4G1, MYL9, ALDH2, CPM, NFIX, PIP4K2A, TRIM9, NFIB, RPGRIP1L, DDIT4, ADAMTS3, GABPB1-IT1, NLGN1, PXDN, N4BP2L2-IT2, TNS2, PHF21A, RPS6KA1, MBOAT2, NCAPD2,
HTRA1, COX20, CDKN2C, NR2E1, FBN2, AK4, NR1H3, IDH2, PDK3, TOP1, PCOLCE, CD302, MTIF2, ZNF652, CA2, ADA, EPRS1, GJA1, NRAS, COL18A1, DCLK1, EFEMP2, SRPX, PIK3R3, AMPD2,
CD24, H4C11, CLOCK, CHST15, CADM1, BNIP3, MAGED2, DHCR7, SLC2A1, COL1A2, ADM, HSD17B2, BCLAF1, DZIP3, GABRA3, PSG4, FLNC, MYLK, ASS1, DHTKD1, ALDH6A1, FGFR3, CTNNBIP1, TGFBI, RGL1,
CXCL12, WFS1, BABAM2, INHBE, CXADR, S100A2, QPRT, PCCB, KDELR3, GLG1, EFEMP1, CCL2, CDKN3, INSIG1, ASB9, LRBA, KLRC1, PALLD, ADGRL2, CCN4, HMGCS1, BRCC3, PARD3, LRIG1, KIAA0930,
MATN2, ACAT2, FLG, KLRC3, SSBP2, DBN1, H1-2, ANGPT1, PDGFRL, DAPK1, GOLIM4, ARB2A, H3C10, TSPAN5, MMP2, SLC22A5, MIS18BP1, PROS1, SLC9A6, SLC12A5, PIK3R1, COL1A1, CCNG1, KIF5C, SOX12,
LRRC17, HOXA2, MAP3K14, ARHGEF9, TGFBRAP1, ARG2, L1CAM, MEOX2, TNFRSF9, PDGFRB, TRO, PLCB4, BCKDHB, ADAMTS2, CYP1A1, MITF, DIDO1, EYA1, MOXD1, MMUT, ANKRD36, H2BC21, SNHG3, AHDC1, COL15A1,
RHOBTB3, SGCB, SPHAR, TDG, TTBK2, SDC2, ZNF423, F2R, ID4, GPR183, FABP6, NPTXR, S100A4, H2AC6, ZMYM3, GYG2, SMC3, PC, GALNT10, MAGED1, GPD1L, NREP, LOC100507620, SLC16A7, ACO1,
PLD1, PPM1H, MAP2K6, NID2, PTGER2, INPP4B, DNM3, MYO18A, AASS, MXD4, CRTAM, POFUT1, GALC, EFNA4, ALDH1A3, MXRA8, ID2, EFNA1, SCD, EPB41L1, ATP1B2, SLITRK5, ANKRD46, TPM4, TNFRSF11B,
DHRS3, H2AC8, POU3F2, CBR4, KDM1A, BCHE, TCEA2, HTATSF1, ST3GAL5

Down-regulated or lower (266):
ABL2, ACOT7, ACYP1, ADGRE5, AEBP1, AIM2, AKAP12, AKR1C1, AKR1C2, AKR1C3, ANKRD1, AOX1, AP1S1, APOBEC3G, ARC, ARHGEF2, ARPC4, ASAP2, ASNS, ATF4, ATOSB, B3GAT3, BAG1, BAMBI, BCL2A1,
BDKRB1, BTG1, C1R, C1S, CAPN15, CARTPT, CASP7, CASP8, CBS, CCL20, CCL3, CCL5, CCRL2, CD164, CD55, CDC42EP2, CDK5R2, CDKN1A, CEBPB, CELSR2, CFB, CLEC2B, CMKLR2, CNIH3, COL11A1,
CPA3, CRMP1, CSF2, CST6, CTSK, CTSS, CXCL10, CXCL11, CXCL2, CXCL3, CXCL8, DCP2, DDO, DKK1, DNAJB9, DNASE2, DOCK3, DUSP1, DUSP3, DUSP5, DUSP6, EMP1, ESM1, FCGR3A, FHL2,
FLOT1, FST, FSTL3, GABARAPL1, GADD45A, GBP1, GCH1, GCNT2, GGTLC2, GMPR, GPC3, GPR176, GPRC5A, GSTM4, HAS2, HBEGF, HCP5, HDAC9, HIVEP1, HLA-B, HLA-E, HLA-F, HLA-G, HMGA1, HMGA2,
HMOX1, HSPA6, IDO1, IFI30, IFI35, IFITM1, IFNB1, IGFBP2, IGFBP3, IGFBP4, IGFBP6, IGHMBP2, IGSF3, IL12A, IL13RA2, IL15RA, IL1B, IL24, IL6, IRF7, ISG20, ITGA2, ITPR1, JADE3, KCNJ18,
KCNN3, KLF10, KLF6, KLHL21, KRT16, KRT33A, KRT34, KRT81, KYNU, LAMC2, LMO2, LOC100510546, LOC399491, LTF, LY6E, MAFF, MFGE8, MGLL, MMP14, MN1, MSC, MTMR11, MYD88, NBPF14, NCF2,
NEDD4L, NEDD9, NET1, NFKBIL1, NLGN4Y, NLRP3, NPIPA1, NR4A2, NUPR1, OAS1, OAS2, OASL, OSBPL3, OSMR, PDAP1, PDZD2, PINLYP, PKD1P1, PLAT, PLAU, PLAUR, PLEC, PLEKHB1, PLXNA2, PMAIP1,
PODXL, POLR2E, PPIF, PPP1R15A, PRKACG, PRL, PRNP, PRRX1, PSEN1, PTGS2, PTN, PTPRR, PVR, RAB27B, RAB35, RAC2, RASA4CP, RASSF2, RND3, RP2, RRAS, RSAD2, SCHIP1, SERPINB2, SERPINE1,
SERPINE2, SGK1, SH2B3, SIGMAR1, SIK1, SIPA1L3, SLC16A6, SLC20A2, SLC22A4, SLC3A2, SLCO1B3, SMAGP, SMTN, SMURF2, SOCS2, SOX30, SP110, SPEN, SPINK1, SPINT2, SPNS1, SPRY2, STAT2, STEAP1, STIP1,
TACC2, TDRD7, TEKT2, TES, TFDP1, THAP9-AS1, THEMIS2, THY1, TIMP1, TLR3, TMCC2, TMED2, TMEFF1, TNFAIP6, TNFRSF1B, TNFSF10, TRANK1, TRIB1, TRIM21, TRIM22, TRIM26, TRIM5, TSPAN4, TUBB2A, UAP1,
ULK2, WARS1, WHAMMP3, WIPF1, YBX1P2, ZEB2, ZHX2, ZNF107, ZNF124, ZNF253, ZNF274, ZNF43, ZNF468, ZNF536, ZNF84, ZNF93
